Organism: Homo sapiens
Source: Enrichr library LINCS L1000 Chem Pert Consensus Sigs
Set type: genes differentially expressed after treatment with a drug or compound
Resource: https://maayanlab.cloud/sigcom-lincs/#/Download

Up-regulated or higher (247):
ABCB1, ABCG2, ACOT9, ADD3, ADRB2, AK4, AKR1B10, AKR1C3, ALDH3A1, ALDH6A1, ALOX5AP, AMACR, ANGPT1, ANXA1, APOO, ARB2A, ARG1, ARPC5, ATF3, ATP11B, ATP8A1, AZIN1, B2M, BAMBI, BASP1,
BCAS3, BCL2A1, BHLHE41, BIN2, BTG3, CASP10, CAST, CCNB1, CCNG1, CD52, CD59, CD69, CD74, CD9, CDC42, CDC42SE1, CDH19, CDH3, CDK1, CDKN2C, CEACAM1, CEACAM8, CHIC2, CHPT1, CKB,
CKS2, CLDN8, COG5, COX7B, CRYL1, CSGALNACT1, CXCL1, CXCL2, CXCL3, CXCL8, CYP4F3, CYTIP, DAZAP2, DDIT4, DHRS2, DHTKD1, DLD, DLST, DLX2, DMAC2L, DMD, DNAJB9, DNAJC6, DPH2, EAPP,
EGF, ERAP2, F2R, FABP1, FABP7, FAM111A, FAM171A1, FCGBP, FERMT1, FGF1, FGFR3, FNTA, FRMD4B, FYB1, GALNT3, GGH, GHR, GLT8D1, GNAQ, GPM6B, GPR171, GPX2, GSTO1, HACD1, HACD3,
HCLS1, HEY1, HLA-DRA, HLA-DRB1, HLF, HMGCS2, HMMR, HMOX1, HPGD, HSP90AA1, HSPA6, HSPD1, IARS2, ICOS, IGFBP2, IGFBP5, IL2RB, IL2RG, IL6ST, IQGAP2, ITGA6, ITGB3, ITK, ITM2C, KCNJ16,
KDM3A, KLRB1, LAPTM5, LCN2, LCP2, LEF1, LETMD1, LGALS1, LMO4, LPAR6, LTF, MAF, MAGEA10, MAGEA12, MAGEA3, MAGEA6, MAL, MARCKS, MAT2B, MGAM, MMD, MMP12, MRPS16, NAMPT, NCOA1,
NDRG1, NME4, NR3C1, NRCAM, NRN1, NUDT4, NUP37, OLFM4, PCBP2, PCDH9, PCK1, PCYOX1L, PDE4D, PDE8B, PDZK1IP1, PFKL, PGAM1, PGK1, PIK3R1, PIP4K2A, PIR, PLA2G2A, PLP1, PNRC1, PPBP,
PPP2R2B, PPP3CA, PRIM1, PRKACB, PRKD3, PRUNE2, PSIP1, PSMB9, PSMD10, PSME1, PTGER4, PTPRD, PTTG1, QPCT, RAD23B, RASA1, RBBP4, RGS1, RHOB, RHOC, RMND1, RNF128, RNF144A, RRAGD, S100A10,
S100A11, S100B, SAT1, SATB2, SDC2, SERPINA3, SIRT3, SLC14A1, SLC25A37, SLC26A2, SLC27A2, SLC2A3, SNCA, SOD2, SORBS1, SORL1, SOX10, SPATS2L, SPCS1, SPP1, SRGN, SRPK2, SRPX, STAP2, STAT3,
STEAP1, SVIL, TARBP1, TFDP2, TGFBR3, TMEM38B, TMPRSS2, TREM1, TSPAN31, TSPAN7, TUBB2A, TXNIP, TYMS, TYRP1, UBE2C, UBL3, UQCRH, VCL, WIPF1, WWOX, ZBTB10, ZFP36L2

Down-regulated or lower (244):
COL3A1, TUBA3D, TFF1, NXN, IL11, MYOT, DDAH1, TFF3, ZNF83, FBN2, FAM114A1, ITPR3, KCNE4, MYBPC1, CXCL9, ECT2, FUT1, TSPYL5, NPTX2, CAND2, MYOZ1, SOX11, OSR2, IMPA2, NECTIN2,
SCGB1D2, ARHGAP29, CALML5, GSTT1, AMOTL2, COL14A1, CKM, TPPP3, EXT1, MYL1, GALNT6, LY6E, SLC34A2, SDC1, MRPL12, RTN2, LSM5, PLAAT3, SLC30A1, MRPL11, ALCAM, ANKRD11, DLK1, CYP26B1, SLN,
ENO3, ARID1A, CFH, FBLN2, ASPN, NNMT, TSPAN4, MET, NR4A2, CNPY3, DAXX, TENT4A, FGD6, FRZB, ADCY9, SCGB2A1, HSPB8, ZNF331, NUP85, MEF2C, SCGB2A2, DCLK1, CA2, MYH1, HNMT,
CCND1, RCAN2, SLC6A3, TTN, TMSB15A, GRB14, PRSS8, PTPRE, RAI2, TMPRSS3, ANXA4, RGS5, PXDN, CDR2L, TLR4, SLC7A5, CXCL14, TPM3, SPRY4, AXL, TNNI2, HOMER3, MYH2, RUNX1, SPON2,
INHBB, CHAC1, SEL1L3, SDC4, CLEC3B, LPCAT1, AZGP1, OSBPL10, P3H2, CCL8, SLCO4A1, ENAH, GSE1, FBLN1, PTGIS, KRT17, THBS2, TNNT1, ISL1, PAPSS2, ACTA1, COX7A1, CACNA2D2, SH2B2, ARHGEF10,
SH3BP4, ATP2A1, COMP, CASP2, FILIP1L, STK39, MYOF, LAMP5, CILP, HOMER2, HSPB3, EXOC3, MYRF, MYLK, TIMP3, LPAR2, DNAJA3, MFAP5, SNX7, MYBPC2, PIK3R3, REC8, PDGFD, EHD2, IDO1,
TIMP1, C2CD5, TIMP2, TNNI1, RNF115, PDLIM5, CDSN, PRPF3, TFPI2, PLXND1, CFD, TBC1D9, WFDC2, CD36, RFTN1, GTF3A, MEST, CYB5R2, BTBD3, MYL2, RGS16, MB, BCAM, ALDH1A1, TPBG,
LRRC15, TOR4A, SFTPD, SEZ6L2, AMIGO2, RGS3, TP53BP2, MUC5B, ASS1, PCDH17, RARRES2, DRAM1, STC2, SHB, ESR1, NVL, CDH11, ADO, NIT1, CD40, CD55, ADIRF, KCNS3, RRBP1, S100A2,
SPG7, NAPA, PLEKHA5, TNNC2, FZD2, EEF1A2, GULP1, RRAD, NUAK1, RUFY3, RNASET2, PLPP2, IRF8, TNFAIP6, GAL, PIAS3, TNNC1, KLHL41, CAVIN3, RUVBL1, MTCL1, CST4, ANOS1, CELSR1, CST6,
GCH1, DKK2, PPP2R3A, PYGM, MFAP2, SERPING1, FMOD, TPM2, SRD5A1, ARNT2, FLNC, CRISPLD2, TAGLN, COL16A1, LIMCH1, TMEM45A, LRRC17, EPHX1, CSRP3

Gene list: S-18986
